Organism: Homo sapiens
Source: Harmonizome dataset Tahoe Therapeutics Tahoe 100M Perturbation Atlas
Set type: drug perturbation
Association: gene-drug perturbation associations by differential expression of gene following drug perturbation
Measurement: gene expression by RNA-seq

Increased expression (100):
- GPRC5A (G protein-coupled receptor class C group 5 member A)
- BCAR3 (BCAR3 adaptor protein, NSP family member)
- TMSB4X (thymosin beta 4 X-linked)
- TXNRD1 (thioredoxin reductase 1)
- FTH1 (ferritin heavy chain 1)
- PABPC1 (poly(A) binding protein cytoplasmic 1)
- SERPINE1 (serpin family E member 1)
- SLC4A7 (solute carrier family 4 member 7)
- EEF2 (eukaryotic translation elongation factor 2)
- PTPN12 (protein tyrosine phosphatase non-receptor type 12)
- KMT2E (lysine methyltransferase 2E (inactive))
- IGF2BP3 (insulin like growth factor 2 mRNA binding protein 3)
- MT1X (metallothionein 1X)
- ERRFI1 (ERBB receptor feedback inhibitor 1)
- MT2A (metallothionein 2A)
- AHNAK (AHNAK nucleoprotein)
- MACF1 (microtubule actin crosslinking factor 1)
- ITGB1 (integrin subunit beta 1)
- CAPRIN2 (caprin family member 2)
- ANGPTL4 (angiopoietin like 4)
- TMEM41B (transmembrane protein 41B)
- PLEKHA4 (pleckstrin homology domain containing A4)
- RAB27B (RAB27B, member RAS oncogene family)
- XPO1 (exportin 1)
- PODXL (podocalyxin like)
- RTN4 (reticulon 4)
- KTN1 (kinectin 1)
- PSD3 (pleckstrin and Sec7 domain containing 3)
- YBX3 (Y-box binding protein 3)
- ARRDC3 (arrestin domain containing 3)
- EIF4G2 (eukaryotic translation initiation factor 4 gamma 2)
- APP (amyloid beta precursor protein)
- EREG (epiregulin)
- NPAS2 (neuronal PAS domain protein 2)
- TFPI (tissue factor pathway inhibitor)
- TPM3 (tropomyosin 3)
- MAP1LC3B (microtubule associated protein 1 light chain 3 beta)
- TRIP12 (thyroid hormone receptor interactor 12)
- HSPA9 (heat shock protein family A (Hsp70) member 9)
- ADAM17 (ADAM metallopeptidase domain 17)
- ENO1 (enolase 1)
- ANTXR2 (ANTXR cell adhesion molecule 2)
- WWTR1 (WW domain containing transcription regulator 1)
- NAMPT (nicotinamide phosphoribosyltransferase)
- IGF2BP2 (insulin like growth factor 2 mRNA binding protein 2)
- RAI1 (retinoic acid induced 1)
- ARHGAP5 (Rho GTPase activating protein 5)
- THSD4 (thrombospondin type 1 domain containing 4)
- EEF1A1 (eukaryotic translation elongation factor 1 alpha 1)
- ASAP1 (ArfGAP with SH3 domain, ankyrin repeat and PH domain 1)
- RERE (arginine-glutamic acid dipeptide repeats)
- CELF1 (CUGBP Elav-like family member 1)
- NUP58 (nucleoporin 58)
- GPAT3 (glycerol-3-phosphate acyltransferase 3)
- HIF1A (hypoxia inducible factor 1 subunit alpha)
- GCLM (glutamate-cysteine ligase modifier subunit)
- DNTTIP1 (deoxynucleotidyltransferase terminal interacting protein 1)
- SLC20A1 (solute carrier family 20 member 1)
- SERPINA3 (serpin family A member 3)
- ATP2B4 (ATPase plasma membrane Ca2+ transporting 4)
- BMERB1 (bMERB domain containing 1)
- CAP1 (cyclase associated actin cytoskeleton regulatory protein 1)
- GARS1 (glycyl-tRNA synthetase 1)
- ZMYND8 (zinc finger MYND-type containing 8)
- FOSL1 (FOS like 1, AP-1 transcription factor subunit)
- TM4SF1 (transmembrane 4 L six family member 1)
- SRGN (serglycin)
- CDCP1 (CUB domain containing protein 1)
- HSP90AB1 (heat shock protein 90 alpha family class B member 1)
- KPNA4 (karyopherin subunit alpha 4)
- HIVEP3 (HIVEP zinc finger 3)
- RAB6A (RAB6A, member RAS oncogene family)
- RB1CC1 (RB1 inducible coiled-coil 1)
- F2R (coagulation factor II thrombin receptor)
- KMT2C (lysine methyltransferase 2C)
- ERBIN (erbb2 interacting protein)
- PHLDB2 (pleckstrin homology like domain family B member 2)
- NCKAP1 (NCK associated protein 1)
- PRRC2C (proline rich coiled-coil 2C)
- PTP4A2 (protein tyrosine phosphatase 4A2)
- ECPAS (Ecm29 proteasome adaptor and scaffold)
- HSPA8 (heat shock protein family A (Hsp70) member 8)
- SPRED2 (sprouty related EVH1 domain containing 2)
- DARS1 (aspartyl-tRNA synthetase 1)
- ANKRD12 (ankyrin repeat domain 12)
- EMP1 (epithelial membrane protein 1)
- ZEB1 (zinc finger E-box binding homeobox 1)
- UPP1 (uridine phosphorylase 1)
- SFPQ (splicing factor proline and glutamine rich)
- CDK19 (cyclin dependent kinase 19)
- PYGL (glycogen phosphorylase L)
- SHC1 (SHC adaptor protein 1)
- RABGEF1 (RAB guanine nucleotide exchange factor 1)
- KDM2A (lysine demethylase 2A)
- POM121 (POM121 transmembrane nucleoporin)
- MYH9 (myosin heavy chain 9)
- UAP1 (UDP-N-acetylglucosamine pyrophosphorylase 1)
- ZNF292 (zinc finger protein 292)
- ETNK1 (ethanolamine kinase 1)
- CEP170 (centrosomal protein 170)

Decreased expression (100):
- TMSB10 (thymosin beta 10)
- TP63 (tumor protein p63)
- GBE1 (1,4-alpha-glucan branching enzyme 1)
- HLA-B (major histocompatibility complex, class I, B)
- HSPA5 (heat shock protein family A (Hsp70) member 5)
- CADM2 (cell adhesion molecule 2)
- EPHA4 (EPH receptor A4)
- TNS3 (tensin 3)
- PTMA (prothymosin alpha)
- VIM (vimentin)
- SCD (stearoyl-CoA desaturase)
- EFNA5 (ephrin A5)
- DLG1 (discs large MAGUK scaffold protein 1)
- SEMA3C (semaphorin 3C)
- PRELID2 (PRELI domain containing 2)
- ZDHHC14 (zDHHC palmitoyltransferase 14)
- DST (dystonin)
- SP100 (SP100 nuclear body protein)
- NFAT5 (nuclear factor of activated T cells 5)
- PARP14 (poly(ADP-ribose) polymerase family member 14)
- HSP90B1 (heat shock protein 90 beta family member 1)
- RPS19 (ribosomal protein S19)
- DPYD (dihydropyrimidine dehydrogenase)
- IL1RAPL1 (interleukin 1 receptor accessory protein like 1)
- VCL (vinculin)
- TPT1 (tumor protein, translationally-controlled 1)
- CD44 (CD44 molecule (IN blood group))
- GNB1 (G protein subunit beta 1)
- RPLP1 (ribosomal protein lateral stalk subunit P1)
- HDLBP (high density lipoprotein binding protein)
- CSMD3 (CUB and Sushi multiple domains 3)
- KDM4B (lysine demethylase 4B)
- RAB7A (RAB7A, member RAS oncogene family)
- ZSWIM6 (zinc finger SWIM-type containing 6)
- MYOF (myoferlin)
- RNF213 (ring finger protein 213)
- LDHA (lactate dehydrogenase A)
- DENND1A (DENN domain containing 1A)
- RPS24 (ribosomal protein S24)
- AGAP1 (ArfGAP with GTPase domain, ankyrin repeat and PH domain 1)
- RPL12 (ribosomal protein L12)
- RPL37 (ribosomal protein L37)
- EGFR (epidermal growth factor receptor)
- CFAP299 (cilia and flagella associated protein 299)
- RPS23 (ribosomal protein S23)
- DNER (delta/notch like EGF repeat containing)
- PDE10A (phosphodiesterase 10A)
- RPL31 (ribosomal protein L31)
- INTS6 (integrator complex subunit 6)
- CMIP (c-Maf inducing protein)
- DPH6 (diphthamine biosynthesis 6)
- ENO2 (enolase 2)
- HSP90AA1 (heat shock protein 90 alpha family class A member 1)
- TTC3 (tetratricopeptide repeat domain 3)
- SMYD3 (SET and MYND domain containing 3)
- RPL38 (ribosomal protein L38)
- FUS (FUS DNA/RNA binding protein)
- RPL37A (ribosomal protein L37a)
- RAD51B (RAD51 paralog B)
- FTL (ferritin light chain)
- RPL27A (ribosomal protein L27a)
- SLCO1B3-SLCO1B7 (SLCO1B3-SLCO1B7 readthrough)
- RPS25 (ribosomal protein S25)
- TUBB (tubulin beta class I)
- RPL36A (ribosomal protein L36a)
- TMEM123 (transmembrane protein 123)
- EXOC4 (exocyst complex component 4)
- OGDH (oxoglutarate dehydrogenase)
- RPLP2 (ribosomal protein lateral stalk subunit P2)
- SLCO1B3 (solute carrier organic anion transporter family member 1B3)
- RPS20 (ribosomal protein S20)
- NR2F1 (nuclear receptor subfamily 2 group F member 1)
- KCNMA1 (potassium calcium-activated channel subfamily M alpha 1)
- TRIO (trio Rho guanine nucleotide exchange factor)
- LRRC49 (leucine rich repeat containing 49)
- PLSCR1 (phospholipid scramblase 1)
- PLIN2 (perilipin 2)
- HERC4 (HECT and RLD domain containing E3 ubiquitin protein ligase 4)
- MBD5 (methyl-CpG binding domain protein 5)
- SPDYA (speedy/RINGO cell cycle regulator family member A)
- GAPDH (glyceraldehyde-3-phosphate dehydrogenase)
- NEK10 (NIMA related kinase 10)
- RPL34 (ribosomal protein L34)
- RPL36 (ribosomal protein L36)
- CAVIN1 (caveolae associated protein 1)
- HNRNPC (heterogeneous nuclear ribonucleoprotein C)
- LRPPRC (leucine rich pentatricopeptide repeat containing)
- CEP350 (centrosomal protein 350)
- MORF4L2 (mortality factor 4 like 2)
- SLC25A36 (solute carrier family 25 member 36)
- NUFIP2 (nuclear FMR1 interacting protein 2)
- EIF2AK2 (eukaryotic translation initiation factor 2 alpha kinase 2)
- IFI6 (interferon alpha inducible protein 6)
- AFF4 (ALF transcription elongation factor 4)
- SPG7 (SPG7 matrix AAA peptidase subunit, paraplegin)
- RPS8 (ribosomal protein S8)
- GNAS (GNAS complex locus)
- TIMP2 (TIMP metallopeptidase inhibitor 2)
- SLC39A10 (solute carrier family 39 member 10)
- ANKIB1 (ankyrin repeat and IBR domain containing 1)

Gene set: Benztropine (mesylate)_MIA PaCa-2
Benztropine (mesylate) perturbation in MIA PaCa-2 cell line (Tahoe Therapeutics)
